Gene list: CPC019 A375 6H-BRD-K21786893-10.0
Species: Homo sapiens
Database: Enrichr library LINCS L1000 Chem Pert
Set type: genes differentially expressed after treatment with a drug or compound
Resource: https://clue.io/

Up-regulated or higher (19):
- ABCC3 (ATP binding cassette subfamily C member 3)
- ACBD3 (acyl-CoA binding domain containing 3)
- CACNA1G (calcium voltage-gated channel subunit alpha1 G)
- CDK1 (cyclin dependent kinase 1)
- CRELD2 (CRELD disulfide isomerase 2)
- DDX3X (DEAD-box helicase 3 X-linked)
- DPY19L2P2 (DPY19L2 pseudogene 2)
- H3C8 (H3 clustered histone 8)
- ITGB3 (integrin subunit beta 3)
- ITM2B (integral membrane protein 2B)
- KNOP1 (lysine rich nucleolar protein 1)
- LCN2 (lipocalin 2)
- ULK2 (unc-51 like autophagy activating kinase 2)
- ZNF783 (zinc finger protein 783)
- ZNF787 (zinc finger protein 787)
- ZNF79 (zinc finger protein 79)
- ZNHIT2 (zinc finger HIT-type containing 2)
- ZNHIT3 (zinc finger HIT-type containing 3)
- ZNHIT6 (zinc finger HIT-type containing 6)

Down-regulated or lower (29):
ADSS2, AGK, AKAP17A, ALDH4A1, APBA1, ARIH1, ATP2B1, ATP2C1, BCAR3, C1orf35, CCL4, CPPED1, CRELD1, CYSLTR2, DLGAP4, DTX2, EZH2, GNAI2, GRM5, HEG1, HTR3A, ID4, INF2, KAT8, MTCL1,
OGDH, POU5F1P4, REEP4, ZNF492
